Gene set: CPC011 A549 6H-topotecan hcl-10.0
Species: Homo sapiens
Database: Enrichr library LINCS L1000 Chem Pert
Set type: genes differentially expressed after treatment with a drug or compound
Resource: https://clue.io/

Up-regulated or higher (154):
DDB2, PTGDR, CASP1, CHD8, LPCAT4, NR0B2, RREB1, JMJD7, RAB3GAP1, AP2S1, RBCK1, PTMA, NR3C1, MSX1, ZNF132, DNAJC6, PIGF, KLHL26, KIF18B, DIPK2B, NR0B1, FZD9, NRCAM, ZNF329, SLC26A1,
PSG3, PPFIBP2, CD24, IGFBP1, P4HTM, AKR1C3, UBE2C, NOX4, HMOX1, TCF12, GUF1, IFNA10, RFC5, SHTN1, HLF, CD40, TM4SF1, AQP1, ATP2B3, JUN, ARID1A, CCHCR1, C11orf71, ACBD3, TAF4,
SNHG32, CTBP2, ERG28, CD44, AFF1, AKAP13, CCN2, PREPL, HLTF, NOX1, IFI44L, NOL3, ILK, CALU, AKAP9, ASB4, IDH3A, ATP2B1, MAP4K5, RNF39, IGF2R, UBQLN2, B9D2, OR10J1, DGCR6L,
IFT81, RASGRF1, OPRM1, DCAF7, YIPF1, P2RY14, DRD1, APOE, ITGB4, CCND3, L1CAM, LCN2, MRPL24, TECPR2, DDX31, HUNK, ARL4A, OAZ2, MTMR8, FBXO24, IL22RA1, HSPA1L, AGER, CMAS, HNRNPL,
AKR1B1, TAF6, IQGAP1, ITGB5, TAPBPL, LAMB4, TAX1BP1, PDE4DIP, ENTPD4, NPRL3, DPT, CEP72, CNOT3, CCDC25, IL12A, ALPK1, HEBP1, CYSLTR2, TNFRSF11B, OAS1, CD7, NPAS1, ZNF589, PRCP, NR4A3,
CD4, HUS1, CARD8, KDM4A, DYRK1B, TMT1A, MAGOHB, HNRNPA3, CCDC91, NRF1, CAP2, ITPK1, TBC1D13, INPP5K, PPIA, ALDOC, CDC14A, EDEM3, XRCC4, NPAS2, P2RY2, NAV2, BNIP3L, ATOSB, KLHL9,
DLEC1, KLF3-AS1, GABRQ, ARSD

Down-regulated or lower (115):
CAMK2B, HADH, ANKRD10, EML3, CDHR1, FEZ1, HDGFL3, NIPSNAP1, COMT, PROS1, AQP1, C1QA, PTK2B, CDC42BPA, FMO2, COX7C, PHKG2, CACNB1, GABRR2, CDKN1C, COPS8, ERAP1, HMG20B, CYB5R4, CLN5,
TFDP1, STAT5B, ZNHIT3, KAT6A, CLN8, CRHR2, APEH, EPAS1, PSMA7, ZNF783, AURKA, AK2, CYP39A1, AURKB, BBX, CALML4, CAPN1, DNMT1, ANGPTL2, FDFT1, NRAS, CYP2D6, ATP2C1, CIB2, ASB1,
ABCC8, HNRNPH2, TMCO1, EPB41L2, ABCC6, CHRNG, AGK, SFRP1, WASHC5, ZNHIT6, KIF2C, EIF2B3, ZNF79, BTG3, OXCT1, DUT, RAC2, DNM1, ACTL8, EFCAB11, PRKAR1B, AMZ2, COL4A6, CLCC1, ARF4,
HIRA, ACAP1, ZNF787, DIAPH1, NUP62, EGFR, ASCC3, CFTR, CFAP410, CAMKK2, DAXX, B3GALT1, GFI1B, COMP, GHITM, APOC1, HSPA1A, ADGRG1, ASCL1, LAGE3, LYRM9, ALX1, ERLIN1, CIAO3, ATP5MJ,
ZNHIT2, GYG2, ZC2HC1C, ATRAID, RPN1, CYP17A1, CX3CR1, EIF1AX, ACTL7B, IL4R, ANGPT2, ELSPBP1, CREB1, NPRL2, GNG11
